Organism: Homo sapiens
Source: Harmonizome dataset Tahoe Therapeutics Tahoe 100M Perturbation Atlas
Set type: drug perturbation
Association: gene-drug perturbation associations by differential expression of gene following drug perturbation
Measurement: gene expression by RNA-seq

Increased expression (100):
- VIM (vimentin)
- GAPDH (glyceraldehyde-3-phosphate dehydrogenase)
- DST (dystonin)
- ALDH1A1 (aldehyde dehydrogenase 1 family member A1)
- SEMA3A (semaphorin 3A)
- PDE4D (phosphodiesterase 4D)
- MMP12 (matrix metallopeptidase 12)
- ANXA1 (annexin A1)
- HSP90AB1 (heat shock protein 90 alpha family class B member 1)
- NPM1 (nucleophosmin 1)
- STARD4 (StAR related lipid transfer domain containing 4)
- EEF2 (eukaryotic translation elongation factor 2)
- EGLN1 (egl-9 family hypoxia inducible factor 1)
- SLC38A2 (solute carrier family 38 member 2)
- ZBTB20 (zinc finger and BTB domain containing 20)
- ERRFI1 (ERBB receptor feedback inhibitor 1)
- ENO1 (enolase 1)
- LDHA (lactate dehydrogenase A)
- SLC2A3 (solute carrier family 2 member 3)
- MED13L (mediator complex subunit 13L)
- TXNRD1 (thioredoxin reductase 1)
- PGK1 (phosphoglycerate kinase 1)
- EEF1A1 (eukaryotic translation elongation factor 1 alpha 1)
- TMEM41B (transmembrane protein 41B)
- MTHFD2 (methylenetetrahydrofolate dehydrogenase (NADP+ dependent) 2, methenyltetrahydrofolate cyclohydrolase)
- UAP1 (UDP-N-acetylglucosamine pyrophosphorylase 1)
- LMO7 (LIM domain 7)
- DCBLD2 (discoidin, CUB and LCCL domain containing 2)
- NEBL (nebulette)
- SBF2 (SET binding factor 2)
- VMP1 (vacuole membrane protein 1)
- BIRC6 (baculoviral IAP repeat containing 6)
- ERBB4 (erb-b2 receptor tyrosine kinase 4)
- NR5A2 (nuclear receptor subfamily 5 group A member 2)
- ITGB1 (integrin subunit beta 1)
- ZNF292 (zinc finger protein 292)
- CTNNA1 (catenin alpha 1)
- CENPF (centromere protein F)
- TBC1D5 (TBC1 domain family member 5)
- HSPA9 (heat shock protein family A (Hsp70) member 9)
- MDM2 (MDM2 proto-oncogene)
- RPL4 (ribosomal protein L4)
- AXIN2 (axin 2)
- SPATS2 (spermatogenesis associated serine rich 2)
- XPO1 (exportin 1)
- SMYD3 (SET and MYND domain containing 3)
- NEK7 (NIMA related kinase 7)
- CXADR (CXADR cell adhesion molecule)
- IL6ST (interleukin 6 cytokine family signal transducer)
- KIF5B (kinesin family member 5B)
- JMJD1C (jumonji domain containing 1C)
- SCD (stearoyl-CoA desaturase)
- XPOT (exportin for tRNA)
- CALM2 (calmodulin 2)
- POTEF (POTE ankyrin domain family member F)
- PUM2 (pumilio RNA binding family member 2)
- CELF2 (CUGBP Elav-like family member 2)
- PTPRZ1 (protein tyrosine phosphatase receptor type Z1)
- ECT2 (epithelial cell transforming 2)
- EZR (ezrin)
- BIRC2 (baculoviral IAP repeat containing 2)
- TOP2A (DNA topoisomerase II alpha)
- MKI67 (marker of proliferation Ki-67)
- PDK4 (pyruvate dehydrogenase kinase 4)
- TNFRSF10B (TNF receptor superfamily member 10b)
- ERO1A (endoplasmic reticulum oxidoreductase 1 alpha)
- FAT1 (FAT atypical cadherin 1)
- CSNK1A1 (casein kinase 1 alpha 1)
- AKAP12 (A-kinase anchoring protein 12)
- HSPA8 (heat shock protein family A (Hsp70) member 8)
- BRWD3 (bromodomain and WD repeat domain containing 3)
- CRIM1 (cysteine rich transmembrane BMP regulator 1)
- CCT5 (chaperonin containing TCP1 subunit 5)
- EIF4G2 (eukaryotic translation initiation factor 4 gamma 2)
- RHOA (ras homolog family member A)
- OGA (O-GlcNAcase)
- CKAP5 (cytoskeleton associated protein 5)
- RPL3 (ribosomal protein L3)
- USP34 (ubiquitin specific peptidase 34)
- VCL (vinculin)
- PICALM (phosphatidylinositol binding clathrin assembly protein)
- FNIP1 (folliculin interacting protein 1)
- KDM3A (lysine demethylase 3A)
- YAP1 (Yes1 associated transcriptional regulator)
- YEATS2 (YEATS domain containing 2)
- ASPH (aspartate beta-hydroxylase)
- PABPC1 (poly(A) binding protein cytoplasmic 1)
- HNRNPA2B1 (heterogeneous nuclear ribonucleoprotein A2/B1)
- DKK1 (dickkopf Wnt signaling pathway inhibitor 1)
- RTN4 (reticulon 4)
- CDK17 (cyclin dependent kinase 17)
- IPO7 (importin 7)
- ERBIN (erbb2 interacting protein)
- P4HA1 (prolyl 4-hydroxylase subunit alpha 1)
- TPM3 (tropomyosin 3)
- TPD52 (tumor protein D52)
- PCM1 (pericentriolar material 1)
- DTNA (dystrobrevin alpha)
- PDE4B (phosphodiesterase 4B)
- TBK1 (TANK binding kinase 1)

Decreased expression (100):
- NLGN1 (neuroligin 1)
- TMSB10 (thymosin beta 10)
- HMGA2 (high mobility group AT-hook 2)
- CNRIP1 (cannabinoid receptor interacting protein 1)
- INTS6 (integrator complex subunit 6)
- ADIPOR2 (adiponectin receptor 2)
- RPS19 (ribosomal protein S19)
- EDN1 (endothelin 1)
- RPLP1 (ribosomal protein lateral stalk subunit P1)
- ARID4B (AT-rich interaction domain 4B)
- PRIM2 (DNA primase subunit 2)
- DENND5A (DENN domain containing 5A)
- L3MBTL4 (L3MBTL histone methyl-lysine binding protein 4)
- PPP6R3 (protein phosphatase 6 regulatory subunit 3)
- PBX3 (PBX homeobox 3)
- ZFAND3 (zinc finger AN1-type containing 3)
- POU2F1 (POU class 2 homeobox 1)
- RAB7A (RAB7A, member RAS oncogene family)
- DDX5 (DEAD-box helicase 5)
- CUX1 (cut like homeobox 1)
- HERC4 (HECT and RLD domain containing E3 ubiquitin protein ligase 4)
- ERC1 (ELKS/RAB6-interacting/CAST family member 1)
- FUS (FUS DNA/RNA binding protein)
- HELLS (helicase, lymphoid specific)
- RPS21 (ribosomal protein S21)
- HSPA5 (heat shock protein family A (Hsp70) member 5)
- PPP1R10 (protein phosphatase 1 regulatory subunit 10)
- PCF11 (PCF11 cleavage and polyadenylation factor subunit)
- RPL36 (ribosomal protein L36)
- PFN1 (profilin 1)
- TBL1XR1 (TBL1X/Y related 1)
- PTMS (parathymosin)
- INTS4 (integrator complex subunit 4)
- POLA1 (DNA polymerase alpha 1, catalytic subunit)
- TBCA (tubulin folding cofactor A)
- RPS27A (ribosomal protein S27a)
- HMGB1 (high mobility group box 1)
- RPL23 (ribosomal protein L23)
- RIMS2 (regulating synaptic membrane exocytosis 2)
- RASAL2 (RAS protein activator like 2)
- LARP4 (La ribonucleoprotein 4)
- E2F3 (E2F transcription factor 3)
- ASXL1 (ASXL transcriptional regulator 1)
- EZH2 (enhancer of zeste 2 polycomb repressive complex 2 subunit)
- RPS6 (ribosomal protein S6)
- SKI (SKI proto-oncogene)
- PCDH9 (protocadherin 9)
- EHBP1 (EH domain binding protein 1)
- FXR1 (FMR1 autosomal homolog 1)
- AHRR (aryl hydrocarbon receptor repressor)
- AEBP2 (AE binding protein 2)
- PITPNC1 (phosphatidylinositol transfer protein cytoplasmic 1)
- UBAP2 (ubiquitin associated protein 2)
- PHACTR4 (phosphatase and actin regulator 4)
- RTN3 (reticulon 3)
- MTHFD2L (methylenetetrahydrofolate dehydrogenase (NADP+ dependent) 2 like)
- VTI1A (vesicle transport through interaction with t-SNAREs 1A)
- TMEM181 (transmembrane protein 181)
- DUSP16 (dual specificity phosphatase 16)
- ZCCHC7 (zinc finger CCHC-type containing 7)
- CRK (CRK proto-oncogene, adaptor protein)
- FBXL7 (F-box and leucine rich repeat protein 7)
- NUP98 (nucleoporin 98 and 96 precursor)
- LARP4B (La ribonucleoprotein 4B)
- TTC27 (tetratricopeptide repeat domain 27)
- HSP90AA1 (heat shock protein 90 alpha family class A member 1)
- CDK13 (cyclin dependent kinase 13)
- SPAG16 (sperm associated antigen 16)
- LRRC23 (leucine rich repeat containing 23)
- SPDYA (speedy/RINGO cell cycle regulator family member A)
- NHSL1 (NHS like 1)
- RBM25 (RNA binding motif protein 25)
- RPL27A (ribosomal protein L27a)
- MCF2L (MCF.2 cell line derived transforming sequence like)
- R3HDM2 (R3H domain containing 2)
- RPS20 (ribosomal protein S20)
- RAB31 (RAB31, member RAS oncogene family)
- NAV3 (neuron navigator 3)
- PIK3R3 (phosphoinositide-3-kinase regulatory subunit 3)
- FANCA (FA complementation group A)
- FARS2 (phenylalanyl-tRNA synthetase 2, mitochondrial)
- PRH1 (proline rich protein HaeIII subfamily 1)
- HDAC8 (histone deacetylase 8)
- EEFSEC (eukaryotic elongation factor, selenocysteine-tRNA specific)
- B2M (beta-2-microglobulin)
- RSU1 (Ras suppressor protein 1)
- RFFL (ring finger and FYVE like domain containing E3 ubiquitin protein ligase)
- RCC1 (regulator of chromosome condensation 1)
- HSPH1 (heat shock protein family H (Hsp110) member 1)
- BDP1 (BDP1 general transcription factor IIIB subunit)
- LRPPRC (leucine rich pentatricopeptide repeat containing)
- TFRC (transferrin receptor)
- CSMD3 (CUB and Sushi multiple domains 3)
- TTC33 (tetratricopeptide repeat domain 33)
- SLC9A1 (solute carrier family 9 member A1)
- ATP5F1E (ATP synthase F1 subunit epsilon)
- UQCC1 (ubiquinol-cytochrome c reductase complex assembly factor 1)
- ARHGEF10 (Rho guanine nucleotide exchange factor 10)
- AGPAT3 (1-acylglycerol-3-phosphate O-acyltransferase 3)
- SRSF2 (serine and arginine rich splicing factor 2)

Set: Tirabrutinib_A-427
Tirabrutinib perturbation in A-427 cell line (Tahoe Therapeutics)
